Organism: Mus musculus
Source: Enrichr library SysMyo Muscle Gene Sets
Set type: genes differentially expressed in disease samples or models against controls
Resource: http://sys-myo.rhcloud.com/

Down-regulated or lower (84):
Ablim3 Aco2 Acss1 Alas2 Apoe Arl3 Arrdc2 Atad3a Atp5f1e Bex1 Bhlhb9 C1qtnf4 Casq1 Ccnh Cebpb Cebpd Clk1 Cyp1a1 Ddit4 Depp1 Dhrs7c Dnaja1 Dnajc15 Dusp1 Egr1
Emc2 Emc9 Errfi1 Fam107a Fam117b Fbp2 Fnbp1l Gm11716 Gramd4 Hsd17b10 Hspa1a Hspa1b Id1 Irs1 Jun Kcna5 Lgals4 Mat2a Mcf2l Meig1 Mrpl11 Mrpl39 Myh7 Myom2 Myoz2
Ndrg4 Ndufa5 Ndufv1 Neat1 Nfkbia Nrap Pdk4 Pfdn6 Phlda1 Picalm Pim3 Pkig Rbp7 Rhobtb1 Rpl8 Rsrp1 Rtn2 Sem1 Sgk1 Slc25a33 Slc25a37 Slc38a2 Snca Tesc Timp4
Tmem160 Tmx1 Tnnt1 Tsc22d3 Uqcc5 Urod Vti1b Wdfy1 Zfp110

Gene set: MGS820 Murine age20wk heart failing apoE deficient cystamine 1mo v WT GSE25768
Study: GSE25768
